# BRD-A51714012_-666_MCF7_6.0_h_10.0_um

Organism: Homo sapiens
Source: Harmonizome dataset LINCS L1000 CMAP Signatures of Differentially Expressed Genes for Small Molecules
Set type: small molecule perturbation
Association: gene-small molecule associations by differential expression of gene following small molecule perturbation
Measurement: gene expression by L1000 assay

Increased expression (18):
- 1060P11.3
- CA2 (carbonic anhydrase 2)
- EDNRB (endothelin receptor type B)
- EIF5A (eukaryotic translation initiation factor 5A)
- GEM (GTP binding protein overexpressed in skeletal muscle)
- GJA1 (gap junction protein alpha 1)
- H2BC5 (H2B clustered histone 5)
- HERPUD1 (homocysteine inducible ER protein with ubiquitin like domain 1)
- IGHM (immunoglobulin heavy constant mu)
- IGKC (immunoglobulin kappa constant)
- IGKV1-5 (immunoglobulin kappa variable 1-5)
- JCHAIN (joining chain of multimeric IgA and IgM)
- KCTD12 (potassium channel tetramerization domain containing 12)
- MARCKS (myristoylated alanine rich protein kinase C substrate)
- NRP1 (neuropilin 1)
- SCGB2A1 (secretoglobin family 2A member 1)
- SLC3A1 (solute carrier family 3 member 1)
- THBS1 (thrombospondin 1)

Decreased expression (7):
SLC6A14, MAP7, CXCL3, APOD, PXDN, TM4SF1, ATP1B1
